# ATF3 (DataSet_03_017)

Organism: Homo sapiens
Source: KnockTF
Method: differential expression after knockdown or knockout of a transcription factor or cofactor; direction is not given

Most changed genes, in the source's order (500):
TACSTD2, MAL2, RPS4Y1, BAMBI, ANXA10, MKX, SNTB1, FGF9, RGS2, ASNS, WFDC21P, YBX1, VCAN, VGF, WDR72, PFKFB4, ELF3, ATF3, S100A14, ATOX1, DPYSL3, GAL, PKIB, PRF1, SIX4,
NRIP1, DHDH, F3, IGF2BP3, FGFBP1, SCG2, DUSP6, CLDN7, ARL4A, PCK2, UCA1, ADGRF1, F2RL1, NR4A2, EMP1, FGF19, H2AC18, MC1R, CKMT1A, H2AC19, ADAM19, BMI1, VSNL1, KLF2, PRPH,
KRTCAP3, PLOD1, DDIT4L, CGN, PLEKHB1, FTH1, GPER1, PPP1R15A, TNFRSF21, ZIC2, CMTM6, LOC285735, SNTB2, PTDSS1, KLK7, SLC20A1, SUSD2, CTHRC1, SPRY1, BCAR3, PSAT1, EIF3H, CUEDC1, SUMO3, LONRF2,
LCN2, CDCA5, HPCAL1, LAD1, JARID2, RNY4, MED30, STC2, SARS1, LAPTM4B, KLF9, AXIN2, FAM107B, LOC100131138, TESC, ENDOD1, SOX9, RPS7, DUSP5, RHOBTB3, NECTIN3, PLAU, GCNT3, SERPINB5, PHGDH,
PABPC1, H2AC20, TMEM125, CYP24A1, EHF, TANK, AURKB, ENO2, CYP4F11, ID1, EIF1AY, PDE4B, CDKN2B, GPRC5A, DKK1, CD68, CEBPD, TRIOBP, GOLT1A, CTSL, RINL, KRT80, SLC2A3, PLOD2, CST6,
BCL6, CDR2L, ZNF503, BNIP3, PBK, MPP7, CDCA8, PRIM1, TPX2, TWIST1, DPY19L1, DERL1, CD163L1, CCNE2, MAN1A1, MLPH, ASF1B, FJX1, UGCG, PROS1, ISG15, SPRY4, APOBEC3B, POP1, PPARG,
FABP6, CD58, ALDH3A2, KIFC1, AP3S1, COMMD3, HMGCS1, VRK1, FAT1, CENPN, FOXC1, AVPI1, NDUFAF2, ST14, STAMBPL1, NQO1, NKD2, SYNCRIP, DSCC1, ODAD2, STYXL1, RIDA, RPS21, NPC2, VEZF1,
EMC3, ID2, IRS1, CLIC3, NMU, SFN, ADA, S100A4, CCNA2, HJURP, POLR1E, KRT23, TRIP13, LPAR5, IAH1, MXD4, LOC442454, PTGES, CDH1, SQLE, UBE2C, NTSR1, LOC644100, FOSB, GINS2,
KLK6, TNIK, JUP, EIF4EBP2, RHOB, HMOX2, DECR1, NPW, BMP4, NET1, CKMT1B, CDC20, EIF3E, YRDC, IFI6, FBXO6, WARS1, VIM, UBE2Q1, LOC100134259, CCNF, MSANTD4, SNRPA, IFITM3, DIMT1,
YWHAZ, SPRR2D, TMEM183BP, CCAR2, KIF22, KRT7, PRSS3, IL13RA1, RPS6KA5, PITX1, MRPS15, PA2G4, TMEM131, MRPL11, EMC4, SLC20A2, ZBED2, IL18, PRSS23, CLIC4, FANCE, MRPL37, MTERF3, RPL36A, EFNB2,
CKS1B, EBP, AATF, CHPT1, ETS2, UQCRB, EMG1, MRPS31, OIP5, AZIN1, FXYD5, ZFP36L2, GSK3B, HES4, FANCG, EBAG9, MYEOV, RNF43, OLFML2A, SRPX, IER3, PROCR, PHLDB2, P4HA2, ADM,
RAB3IL1, SPARC, MRTO4, MSX1, LEMD1, JAK1, CYB5R2, RRM1, SLC7A5, MCM5, GNS, PRSS8, RIPK2, DUS2, ITPRIP, ZCCHC12, POTEF, LMTK3, PROM2, BUB1, ARHGAP23, PLD6, CXXC5, CAP2, HSPA5,
MGC87042, SULT1A4, GALNT5, RCAN1, BCAT2, TMEM97, COL13A1, LRP8, UBE2T, CPNE3, TTK, UBE2D4, SACK1D, RAB25, CXADR, G6PD, OSBPL10, GLA, TFPI, FBXO2, SCYL2, PCNA, TUBB4B, APEX2, PHLDA2,
DYNC1H1, RHPN2, DDR1, MTHFD1L, LOC100127888, LYN, NECAP1, DDX47, GARIN5A, TUFT1, MAMDC2, H4C3, ZFAND5, CPE, NHP2, VASN, ETS1, LAMA5, TIMM17B, TMEM205, CKAP2L, SNHG9, DEF6, MCM7, SLC38A2,
POFUT4, CDCA2, SPATS2L, AARS1, THAP10, RSBN1, RGS16, MLEC, PIP4K2A, STK3, DENND5B, ECHDC3, ZNF217, PKP4, ATF6, PALS1, CDKN1C, SPC24, AP1M2, MRPS33, RDH10, DYM, BCYRN1, EPCAM, POLE4,
SOCS2, GNAI2, LOC728643, RPL29, TRMT5, MARS1, CYB5B, ITGB4, IGF2R, NUSAP1, AMY1C, AURKA, PDGFRL, ANKRD13A, FUT8, TGOLN2, HSPA1B, RRM2, TSC22D1, HYAL1, SLC38A5, HMOX1, SUV39H1, MRPL13, YBX3,
IARS1, PKMYT1, KLF4, HACL1, PNPO, MTDH, NR2F2, TMEM51, ISG20, RNF182, MYLIP, ZNF395, GINS4, AMD1, PRKCH, TAF2, GJB4, TSPAN5, LETM2, NCAPG, TACO1, TICAM1, FRAS1, OGFR, TMEM183A,
NR2C2AP, H1-10, RPL30, BEX2, ITM2C, LHPP, ANKMY2, TIPARP, CA9, GPT2, COTL1, SGCE, NSDHL, CPVL, DYNLT3, EPHA1, ABLIM1, PABIR2, GMPS, CCNC, H2BC21, STN1, CDK2, SPP1, CDK6,
PDLIM1, RFC5, H1-2, TM4SF18, RFC4, UTP23, CCNB2, ZFAND2A, NDC1, COX10, MAP7, EIF4E2, WNT16, TBC1D4, TYMS, MBOAT7, EGR1, SCARNA14, TBPL1, MOAP1, RRP8, SLC3A2, TUBA4A, DPH3, SEC22A,
SLC27A1, CITED2, NPM3, CAMK2D, LAMA2, CCND3, SUMF2, KCNH3, TRIM2, NAMPT, GEMIN6, CEBPB, CDR2, RPL23A, SAAL1, PCYOX1, MELK, PPP2R2A, BAIAP2L1, WASHC3, NAA38, MT1F, DUSP1, UTP11, RAD51AP1
